Set: Euchromatic L1S Screens L1 GSE95374 3
Species: Homo sapiens
Database: Enrichr library RNAseq Automatic GEO Signatures Human
Study: GSE95374
Set type: genes differentially expressed between conditions of a GEO RNA-seq study

Up-regulated or higher (250):
FOXRED2, MINDY2, FCGBP, PDZD8, NKX3-2, CARD9, ARPIN-AP3S2, KRTAP5-11, GCNT2, MXRA8, CDH8, RASEF, UGT2A1, HBE1, PICALM, HYI, EGF, MAML2, GTF2IP12, CDC42BPA, PLPP7, RP11-777B9.5, TFRC, RC3H2, HOXB13,
ZNF772, PTPDC1, OR7E12P, TSSC2, DAPP1, LRRFIP1P1, ZNF592, MASP1, METTL9, FGF12, PTH2R, TEAD1, ALG1L1P, ZNF614, RAD54B, ANKRD33B, VPS13D, CBX5, COL4A2, ZNF681, PURA, NCOA7, DNAH3, HBZP1, CLGN,
ITGAM, PSTK, SCAI, FN1, RP11-78F17.3, ZNF75A, ICE2, CLCN5, ACER3, ZNF138, RFC1, RCN2, KLHL32, SCARB2, EED, HELZ, MAP10, EIF5A2, TCN2, SH3YL1, ZNF708, MPP1, TDH, GUCY1B2, PAX4,
PHKB, IGHV4-39, RP11-157G21.2, CDCP1, EXO5, FURIN, LRRC37A6P, CHP1, PRDM7, AKR1C3, CCDC162P, UROS, SLC25A10, THAP5, AKAP13, KPNA5, NEDD4, ERBB3, SORD2P, SYPL2, FSIP2, CLIC2, WNK4, FAM53B, ZNF347,
PDCL3P4, ATP6V0E2, ATP7A, RNF213, AMOTL2, RFTN2, MAB21L3, GYPB, PRDM11, RABGAP1L, PROX1, RP13-512J5.1, RAP1GAP2, TEX19, TDRD5, ZBTB38, BMP2, KIAA1328, BMPR2, TCEAL9, TM2D3, PCDHGA1, ATP6V1A, TLCD4, TICAM2,
CBX6, GAB1, KCNMB3, EMILIN1, DNM1P47, FAM241A, AC009133.22, ZNF551, OR2C3, ZNF331, PTAR1, ZNF506, TIGD7, MT-ND3, GLDN, TTC36, ADAM19, TSKS, CCL27, FSTL4, JRKL, AFF2, DENND4A, BHMT2, ADD2,
CPVL, GPR19, SCUBE1, KRT16P2, PRTFDC1, TAF7, GAB3, SNX30, SERPINF1, SLC30A4, EEIG2, LRTM3, HOXC4, LIG4, NDN, PKDREJ, IREB2, ARHGAP5, PCDHGA6, HERC1, CDC50A, ZNF611, MIPOL1, C12orf56, TBC1D8B,
ABCD1, TRPM7, NEB, CETN3, HACD3, LBH, COL6A4P1, MOB3B, ZNF219, KLF3, DUSP21, NSD1, CHRM3, TFPI, ZSWIM5, ADGRD1, IFNAR1, KLHL13, PODXL, RNASE1, INPP5J, SOD2, ZNF431, ZNF594, PDIA3P1,
NFASC, THBD, FAXDC2, DHFRP1, KATNAL1, RABL3, CPXM1, HPR, SNX19, TICRR, DUT, SLCO1A2, RP11-762I7.5, ASPM, ARHGAP28, OAT, SPTA1, CHN2, ZYG11B, DENND5B, ADD3, TNXB, NUDT19, AKR1C1, ASTN2,
RPL3P4, RP11-822E23.6, IGSF10, COL4A6, PGM5P2, DDI2, CACFD1, MRAP2, LGALS3BP, ABCC9, PEAK1, SEMA3D, SPINK9, MEGF9, SVEP1, TMEM25, RESF1, DMXL2, LSM11, TTBK2, PLA2G12A, DENND2C, CYP3A5, SULT1A1, FNBP1P1

Down-regulated or lower (250):
AC006386.1, AC007040.11, AC009065.1, AC009950.1, AC012005.1, AC015688.3, AC027682.1, AC092566.1, AC255361.1, ACTG1, ACTL8, AGAP12P, AMPD3, ANKRD13B, ANKRD13D, ANKRD19P, ANKRD30BL, ANKZF1, AP1S1, APLN, APOBEC3B, APOBR, AREG, ARHGAP19-SLIT1, ARHGEF1,
ASCL2, ATP2A3, ATP8B4, BAIAP3, BCL2, C11orf96, C1orf198, C1orf226, CACNA2D2, CAMKV, CAPRIN2, CAVIN1, CD300A, CD40, CD82, CDC42SE1, CDK5RAP3, CFAP263, CLCA1, CLEC18C, CLIC1, CMTM7, CNDP2, COMT, CORO7-PAM16,
CRIP2, CRTC2, CYTH2, DENND3, DISP2, DOK2, DUSP9, EEF1A1P12, EEF1A1P29, EEF1A1P5, EEF1A1P9, EIF4A1P10, EIF4BP6, EMP1, EMP3, EMX1, EPHB6, ESAM, ESPN, ETS2, F2R, FABP5, FABP5P7, FCGR2A, FGF13,
FLT1, FMNL1, FNDC11, FSBP, GABBR1, GAL, GAPDHP1, GGT5, GMFG, GMIP, GNRHR2P1, GPRC5C, GSTM3P1, HDAC7, HELZ2, HEPH, HLA-E, HNRNPCP1, IER3, IFITM1, IFITM2, IL2RB, IRS1, JAG1, JTB,
KCND1, KCNJ11, KCNQ1, KIAA0040, KIF21B, KIFC3, KLHL17, KLHL6, KRTCAP3, LCP2, LDLRAD3, LMBR1L, LPAR2, LTB, LY6E, MAFF, MATK, MEX3B, MLC1, MLLT11, MMP17, MRPL9, MSN, MTCO1P12, MTRNR2L4,
MTRNR2L8, MYO15B, NAB2, NAV1, NAV2, NBPF11, NCR3, NOTCH1, NPM1P31, NPW, NR4A1, NT5DC4, NTRK1, NUDT17, ODF2, OS9, OTOP2, P2RX1, PEG10, PFKFB3, PIM1, PIM2, PITPNM2, PLCH1, PLD2,
PLEKHO1, PLIN3, PMP22, PPP1R16B, PRF1, PRPF3, PRR35, PRSS57, PSD4, PSMD4, PTGDR2, PTGS1, PTPRCAP, RAB15, RAB4B, RAC2, RELL2, RGL2, RGS16, RHOB, RP11-1035H13.3, RP11-215A21.2, RP11-22B23.2, RP11-253E3.1, RP11-458D21.5,
RP11-497H16.5, RP11-512M8.5, RP11-550F7.1, RP11-599J14.2, RP11-65N13.6, RP11-73M18.2, RP5-1022E24.6, RP5-827C21.1, RPL24P4, RPL7AP66, RPS15AP1, RPS15P5, RPS16P9, RPS18P12, RPSAP14, RUMY3, S100A13, SAMD14, SAP25, SCN9A, SCNM1, SECTM1, SEMA6C, SETDB1, SGCE,
SH3BGRL3, SHANK3, SIAE, SLC20A1, SLC27A3, SLC2A3, SLC37A1, SLC39A1, SLC4A11, SLC8B1, SLCO4C1, SMAGP, SMIM24, SOCS3, SOX21, SP6, STAC3, STIMATE-MUSTN1, SUSD3, SYS1-DBNDD2, SYTL1, TAFA2, TASOR, TBC1D3I, TBCB,
TBXA2R, TCP11L2, TDRKH, TIMP1, TIPE1, TIPE2, TMEM121, TMEM163, TMSB10, TRBC1, TRIM67, TSPOAP1, VASP, VAV1, VDR, VGF, VIPR1, VPS36, VPS72, VSIR, WT1, XIRP1, XXBAC-BPG246D15.9, YBX1P1, ZYX
